# CPC017 A549 6H-icariin-10.0

Organism: Homo sapiens
Source: Enrichr library LINCS L1000 Chem Pert
Set type: genes differentially expressed after treatment with a drug or compound
Resource: https://clue.io/

Up-regulated or higher (82):
- PCNA (proliferating cell nuclear antigen)
- KIAA0509
- NPRL3 (NPR3 like, GATOR1 complex subunit)
- SOS2 (SOS Ras/Rho guanine nucleotide exchange factor 2)
- PRDM2 (PR/SET domain 2)
- CDH3 (cadherin 3)
- DCAF6 (DDB1 and CUL4 associated factor 6)
- PWP1 (PWP1 homolog, endonuclein)
- NCR3 (natural cytotoxicity triggering receptor 3)
- HUS1 (HUS1 checkpoint clamp component)
- TBC1D1 (TBC1 domain family member 1)
- OSM (oncostatin M)
- LIG3 (DNA ligase 3)
- POU4F2 (POU class 4 homeobox 2)
- RASGRP2 (RAS guanyl releasing protein 2)
- KDM4A (lysine demethylase 4A)
- DTNA (dystrobrevin alpha)
- HUNK (hormonally up-regulated Neu-associated kinase)
- PPFIBP2 (PPFIB scaffold protein 2)
- LDLRAP1 (low density lipoprotein receptor adaptor protein 1)
- TIMM8A (translocase of inner mitochondrial membrane 8A)
- TAPBPL (TAP binding protein like)
- DNMT1 (DNA methyltransferase 1)
- TM6SF1 (transmembrane 6 superfamily member 1)
- TANC2 (tetratricopeptide repeat, ankyrin repeat and coiled-coil containing 2)
- ITGB1BP1 (integrin subunit beta 1 binding protein 1)
- ASIC2 (acid sensing ion channel subunit 2)
- PRPF18 (pre-mRNA processing factor 18)
- NR4A2 (nuclear receptor subfamily 4 group A member 2)
- HNRNPL (heterogeneous nuclear ribonucleoprotein L)
- IL5RA (interleukin 5 receptor subunit alpha)
- ETS1 (ETS proto-oncogene 1, transcription factor)
- APEH (acylaminoacyl-peptide hydrolase)
- RELB (RELB proto-oncogene, NF-kB subunit)
- EPHA3 (EPH receptor A3)
- IGHMBP2 (immunoglobulin mu DNA binding protein 2)
- LMO4 (LIM domain only 4)
- AGL (amylo-alpha-1,6-glucosidase and 4-alpha-glucanotransferase)
- HBB (hemoglobin subunit beta)
- AK2 (adenylate kinase 2)
- IGHM (immunoglobulin heavy constant mu)
- KCNA3 (potassium voltage-gated channel subfamily A member 3)
- CDC14B (cell division cycle 14B)
- UBE3C (ubiquitin protein ligase E3C)
- AKAP5 (A-kinase anchoring protein 5)
- CFAP68 (cilia and flagella associated protein 68)
- HAVCR1 (hepatitis A virus cellular receptor 1)
- IL22RA1 (interleukin 22 receptor subunit alpha 1)
- MTCL1 (microtubule crosslinking factor 1)
- KDELR2 (KDEL endoplasmic reticulum protein retention receptor 2)
- PLSCR2 (phospholipid scramblase 2)
- NPR1 (natriuretic peptide receptor 1)
- KNG1 (kininogen 1)
- ATN1 (atrophin 1)
- GCLC (glutamate-cysteine ligase catalytic subunit)
- KERA (keratocan)
- PTMA (prothymosin alpha)
- ZNF10 (zinc finger protein 10)
- NBR1 (NBR1 autophagy cargo receptor)
- MAP2K2 (mitogen-activated protein kinase kinase 2)
- AOX1 (aldehyde oxidase 1)
- ALDH3A2 (aldehyde dehydrogenase 3 family member A2)
- ARHGAP33 (Rho GTPase activating protein 33)
- DBI (diazepam binding inhibitor, acyl-CoA binding protein)
- PDK3 (pyruvate dehydrogenase kinase 3)
- UBR7 (ubiquitin protein ligase E3 component n-recognin 7)
- NEU2 (neuraminidase 2)
- ABHD6 (abhydrolase domain containing 6, acylglycerol lipase)
- ARHGAP11A (Rho GTPase activating protein 11A)
- ALOX5AP (arachidonate 5-lipoxygenase activating protein)
- PPIA (peptidylprolyl isomerase A)
- PSG3 (pregnancy specific beta-1-glycoprotein 3)
- HTR5A (5-hydroxytryptamine receptor 5A)
- BRD3OS (BRD3 opposite strand)
- ENPP1 (ectonucleotide pyrophosphatase/phosphodiesterase 1)
- CLN5 (CLN5 lysosomal BMP synthase)
- SFRP1 (secreted frizzled related protein 1)
- CCDC30 (coiled-coil domain containing 30)
- FUBP1 (far upstream element binding protein 1)
- ADCY9 (adenylate cyclase 9)
- SLC29A1 (solute carrier family 29 member 1 (Augustine blood group))
- CTSL (cathepsin L)

Down-regulated or lower (49):
- NR0B1 (nuclear receptor subfamily 0 group B member 1)
- ATP5PD (ATP synthase peripheral stalk subunit d)
- ASGR2 (asialoglycoprotein receptor 2)
- APOC4 (apolipoprotein C4)
- ADCK2 (aarF domain containing kinase 2)
- CIB2 (calcium and integrin binding family member 2)
- CCDC40 (coiled-coil domain 40 molecular ruler complex subunit)
- ATP6V0A2 (ATPase H+ transporting V0 subunit a2)
- APOOL (apolipoprotein O like)
- CCL5 (C-C motif chemokine ligand 5)
- HADHB (hydroxyacyl-CoA dehydrogenase trifunctional multienzyme complex subunit beta)
- RAB11B (RAB11B, member RAS oncogene family)
- EHMT1 (euchromatic histone lysine methyltransferase 1)
- CEP135 (centrosomal protein 135)
- BABAM2 (BRISC and BRCA1 A complex member 2)
- CCDC92 (coiled-coil domain containing 92)
- BRD4 (bromodomain containing 4)
- GATA3 (GATA binding protein 3)
- RAB3A (RAB3A, member RAS oncogene family)
- EHD1 (EH domain containing 1)
- ABCA6 (ATP binding cassette subfamily A member 6)
- C6orf62 (chromosome 6 open reading frame 62)
- CCNF (cyclin F)
- GTF2E2 (general transcription factor IIE subunit 2)
- DKC1 (dyskerin pseudouridine synthase 1)
- CPS1-IT1 (CPS1 intronic transcript 1)
- CDHR1 (cadherin related family member 1)
- CNTNAP1 (contactin associated protein 1)
- DOCK6 (dedicator of cytokinesis 6)
- AKR1C1 (aldo-keto reductase family 1 member C1)
- CCHCR1 (coiled-coil alpha-helical rod protein 1)
- ADGRB3 (adhesion G protein-coupled receptor B3)
- CHKA (choline kinase alpha)
- DCPS (decapping enzyme, scavenger)
- PRB1 (proline rich protein BstNI subfamily 1)
- CCDC33 (coiled-coil domain containing 33)
- NR0B2 (nuclear receptor subfamily 0 group B member 2)
- AHNAK (AHNAK nucleoprotein)
- BID (BH3 interacting domain death agonist)
- ASAP3 (ArfGAP with SH3 domain, ankyrin repeat and PH domain 3)
- ATP6V1E1 (ATPase H+ transporting V1 subunit E1)
- GRTP1 (growth hormone regulated TBC protein 1)
- ABCA5 (ATP binding cassette subfamily A member 5)
- FPGS (folylpolyglutamate synthase)
- ACO2 (aconitase 2)
- ERLIN1 (ER lipid raft associated 1)
- FAM135A (family with sequence similarity 135 member A)
- ASS1 (argininosuccinate synthase 1)
- DYRK1B (dual specificity tyrosine phosphorylation regulated kinase 1B)
